# cyclophosphamide mus musculus gpl13209 gse27423 chdir

Organism: Mus musculus
Source: Enrichr library Drug Perturbations from GEO 2014
Set type: genes differentially expressed after treatment with a drug or compound
Resource: http://www.ncbi.nlm.nih.gov/geo/

Up-regulated or higher (49):
- Cdk1 (cyclin dependent kinase 1)
- Sgo1 (shugoshin 1)
- Dut (deoxyuridine triphosphatase)
- Anxa4 (annexin A4)
- Sec61g (SEC61 translocon subunit gamma)
- Tyms (thymidylate synthase)
- Kcnn4 (potassium intermediate/small conductance calcium-activated channel, subfamily N, member 4)
- Kel (Kell metallo-endopeptidase)
- Dpf1 (double PHD fingers 1)
- Nuf2 (NUF2, NDC80 kinetochore complex component)
- Syt9 (synaptotagmin IX)
- Btnl10 (butyrophilin-like 10)
- Mxd3 (Max dimerization protein 3)
- Myf6 (myogenic factor 6)
- Vav2 (vav guanine nucleotide exchange factor 2)
- Ermap (erythroblast membrane-associated protein)
- Ppox (protoporphyrinogen oxidase)
- Hmbs (hydroxymethylbilane synthase)
- Ctse (cathepsin E)
- Fam241a (family with sequence similarity 241, member A)
- Rfc4 (replication factor C (activator 1) 4)
- Pla2g12a (phospholipase A2, group XIIA)
- Prc1 (protein regulator of cytokinesis 1)
- Icam4 (intercellular adhesion molecule 4)
- Nusap1 (nucleolar and spindle associated protein 1)
- Asf1b (anti-silencing function 1B histone chaperone)
- Tubb4b (tubulin, beta 4B class IVB)
- Dek (DEK proto-oncogene)
- Ybx3 (Y box protein 3)
- Cdca8 (cell division cycle associated 8)
- Prdx2 (peroxiredoxin 2)
- Tspo2 (translocator protein 2)
- Tpx2 (TPX2, microtubule-associated)
- Cks2 (CDC28 protein kinase regulatory subunit 2)
- Fech (ferrochelatase)
- Cdc20 (cell division cycle 20)
- Klk1b5 (kallikrein 1-related peptidase b5)
- Rrm2 (ribonucleotide reductase M2)
- Speer1h (spermatogenesis associated glutamate (E)-rich protein 1H)
- Bex4 (brain expressed X-linked 4)
- Ubl4b (ubiquitin-like 4B)
- Depdc1a (DEP domain containing 1a)
- Alas2 (aminolevulinic acid synthase 2, erythroid)
- Ube2l6 (ubiquitin-conjugating enzyme E2L 6)
- Esco2 (establishment of sister chromatid cohesion N-acetyltransferase 2)
- Gypa (glycophorin A)
- Cenpk (centromere protein K)
- Hmgb3 (high mobility group box 3)
- Ank1 (ankyrin 1, erythroid)

Down-regulated or lower (84):
- Abca1 (ATP-binding cassette, sub-family A member 1)
- Abcc3 (ATP-binding cassette, sub-family C member 3)
- Abcg3 (ATP binding cassette subfamily G member 3)
- Abhd4 (abhydrolase domain containing 4)
- Adgre5 (adhesion G protein-coupled receptor E5)
- Ahr (aryl-hydrocarbon receptor)
- Anxa5 (annexin A5)
- App (amyloid beta precursor protein)
- Appl2 (adaptor protein, phosphotyrosine interaction, PH domain and leucine zipper containing 2)
- Atp1b1 (ATPase, Na+/K+ transporting, beta 1 polypeptide)
- Calcrl (calcitonin receptor-like)
- Cd164 (CD164 antigen)
- Cdkn1a (cyclin dependent kinase inhibitor 1A)
- Clu (clusterin)
- Col14a1 (collagen, type XIV, alpha 1)
- Cp (ceruloplasmin)
- Ctsc (cathepsin C)
- Cxcl10 (C-X-C motif chemokine ligand 10)
- Cxcl12 (C-X-C motif chemokine ligand 12)
- Dcn (decorin)
- Dgat2 (diacylglycerol O-acyltransferase 2)
- Ech1 (enoyl coenzyme A hydratase 1, peroxisomal)
- Egln2 (egl-9 family hypoxia-inducible factor 2)
- Ethe1 (ethylmalonic encephalopathy 1)
- F2rl2 (coagulation factor II thrombin receptor like 2)
- Frmd4b (FERM domain containing 4B)
- Fyb1 (FYN binding protein 1)
- Gm5331 (predicted gene 5331)
- Gpr137b (G protein-coupled receptor 137B)
- Gpr65 (G-protein coupled receptor 65)
- H2-T22 (histocompatibility 2, T region locus 22)
- Hcls1 (hematopoietic cell specific Lyn substrate 1)
- Hpcal1 (hippocalcin-like 1)
- Hspa1a (heat shock protein family A (Hsp70) member 1A)
- Il1b (interleukin 1 beta)
- Il2rg (interleukin 2 receptor, gamma chain)
- Impact (impact, RWD domain protein)
- Itm2b (integral membrane protein 2B)
- Jdp2 (Jun dimerization protein 2)
- Kank3 (KN motif and ankyrin repeat domains 3)
- Kdr (kinase insert domain protein receptor)
- Lrg1 (leucine-rich alpha-2-glycoprotein 1)
- Ly96 (lymphocyte antigen 96)
- Lyz2 (lysozyme 2)
- Mfge8 (milk fat globule EGF and factor V/VIII domain containing)
- Mpeg1 (macrophage expressed gene 1)
- Psap (prosaposin)
- Naa60 (N(alpha)-acetyltransferase 60, NatF catalytic subunit)
- Nfam1 (Nfat activating molecule with ITAM motif 1)
- Nfkbia (nuclear factor of kappa light polypeptide gene enhancer in B cells inhibitor, alpha)
- P2ry14 (purinergic receptor P2Y, G-protein coupled, 14)
- Pdcd4 (programmed cell death 4)
- Pdk4 (pyruvate dehydrogenase kinase, isoenzyme 4)
- Pilrb1 (paired immunoglobin-like type 2 receptor beta 1)
- Pla2g7 (phospholipase A2, group VII (platelet-activating factor acetylhydrolase, plasma))
- Plek (pleckstrin)
- Qki (quaking, KH domain containing RNA binding)
- Rab34 (RAB34, member RAS oncogene family)
- Rasa4 (RAS p21 protein activator 4)
- Rbm5 (RNA binding motif protein 5)
- Rcn3 (reticulocalbin 3, EF-hand calcium binding domain)
- Selenop (selenoprotein P)
- Serpinb6a (serine (or cysteine) peptidase inhibitor, clade B, member 6a)
- Serping1 (serine (or cysteine) peptidase inhibitor, clade G, member 1)
- Shisa5 (shisa family member 5)
- Siglec1 (sialic acid binding Ig-like lectin 1, sialoadhesin)
- Sirpa (signal-regulatory protein alpha)
- Slc16a9 (solute carrier family 16 (monocarboxylic acid transporters), member 9)
- Slc37a2 (solute carrier family 37 (glycerol-3-phosphate transporter), member 2)
- Slc40a1 (solute carrier family 40 (iron-regulated transporter), member 1)
- Slc7a7 (solute carrier family 7 (cationic amino acid transporter, y+ system), member 7)
- Slfn4 (schlafen 4)
- Smarca2 (SWI/SNF related BAF chromatin remodeling complex subunit ATPase 2)
- Snx4 (sorting nexin 4)
- Soat1 (sterol O-acyltransferase 1)
- Tm7sf3 (transmembrane 7 superfamily member 3)
- Tmem176a (transmembrane protein 176A)
- Tnfsf13b (tumor necrosis factor (ligand) superfamily, member 13b)
- Tnip2 (TNFAIP3 interacting protein 2)
- Tpp1 (tripeptidyl peptidase I)
- Tulp4 (TUB like protein 4)
- Txnip (thioredoxin interacting protein)
- Wdr1 (WD repeat domain 1)
- Zyx (zyxin)

Study: GSE27423
